# BRD-K51313569_palbociclib_HT29_24_h_3.33_um

Organism: Homo sapiens
Source: Harmonizome dataset LINCS L1000 CMAP Signatures of Differentially Expressed Genes for Small Molecules
Set type: small molecule perturbation
Association: gene-small molecule associations by differential expression of gene following small molecule perturbation
Measurement: gene expression by L1000 assay

Increased expression (59):
- S100P (S100 calcium binding protein P)
- GALNT7 (polypeptide N-acetylgalactosaminyltransferase 7)
- LIMCH1 (LIM and calponin homology domains 1)
- BASP1 (brain abundant membrane attached signal protein 1)
- CXCL10 (C-X-C motif chemokine ligand 10)
- ME1 (malic enzyme 1)
- SCNN1A (sodium channel epithelial 1 subunit alpha)
- SLC16A5 (solute carrier family 16 member 5)
- LGALS3 (galectin 3)
- PDE1A (phosphodiesterase 1A)
- GATD3 (glutamine amidotransferase class 1 domain containing 3)
- TNFSF10 (TNF superfamily member 10)
- AMIGO2 (adhesion molecule with Ig like domain 2)
- TNFAIP2 (TNF alpha induced protein 2)
- LGALS3BP (galectin 3 binding protein)
- SLC12A2 (solute carrier family 12 member 2)
- MECOM (MDS1 and EVI1 complex locus)
- ANXA3 (annexin A3)
- ATP6V1D (ATPase H+ transporting V1 subunit D)
- PIK3C2B (phosphatidylinositol-4-phosphate 3-kinase catalytic subunit type 2 beta)
- BHLHE41 (basic helix-loop-helix family member e41)
- SAT1 (spermidine/spermine N1-acetyltransferase 1)
- AGR2 (anterior gradient 2, protein disulphide isomerase family member)
- SRPX (sushi repeat containing protein X-linked)
- CEACAM6 (CEA cell adhesion molecule 6)
- SIDT2 (SID1 transmembrane family member 2)
- 1060P11.3
- TOX3 (TOX high mobility group box family member 3)
- SULT1A1 (sulfotransferase family 1A member 1)
- MVP (major vault protein)
- IFI27 (interferon alpha inducible protein 27)
- IGF1R (insulin like growth factor 1 receptor)
- SH3YL1 (SH3 and SYLF domain containing 1)
- FOLR1 (folate receptor alpha)
- ADIRF (adipogenesis regulatory factor)
- MME (membrane metalloendopeptidase)
- PRKCZ (protein kinase C zeta)
- TSPAN8 (tetraspanin 8)
- MAGED2 (MAGE family member D2)
- GATA6 (GATA binding protein 6)
- CD44 (CD44 molecule (IN blood group))
- CCND1 (cyclin D1)
- CTSE (cathepsin E)
- NPDC1 (neural proliferation, differentiation and control 1)
- TST (thiosulfate sulfurtransferase)
- XAF1 (XIAP associated factor 1)
- SCD (stearoyl-CoA desaturase)
- DYNLT3 (dynein light chain Tctex-type 3)
- GPX2 (glutathione peroxidase 2)
- PTGER4 (prostaglandin E receptor 4)
- IDH1 (isocitrate dehydrogenase (NADP(+)) 1)
- ANXA4 (annexin A4)
- FXYD3 (FXYD domain containing ion transport regulator 3)
- RFX5 (regulatory factor X5)
- FBP1 (fructose-bisphosphatase 1)
- RPL31 (ribosomal protein L31)
- GLRX (glutaredoxin)
- ERBB2 (erb-b2 receptor tyrosine kinase 2)
- DNAJC12 (DnaJ heat shock protein family (Hsp40) member C12)

Decreased expression (131):
- ANPEP (alanyl aminopeptidase, membrane)
- ASF1B (anti-silencing function 1B histone chaperone)
- ASPM (assembly factor for spindle microtubules)
- ATAD2 (ATPase family AAA domain containing 2)
- AURKA (aurora kinase A)
- BARD1 (BRCA1 associated RING domain 1)
- BIRC5 (baculoviral IAP repeat containing 5)
- BNIP3 (BCL2 interacting protein 3)
- BRCA1 (BRCA1 DNA repair associated)
- BUB1 (BUB1 mitotic checkpoint serine/threonine kinase)
- CCNA2 (cyclin A2)
- CCNB2 (cyclin B2)
- CCNE2 (cyclin E2)
- CD36 (CD36 molecule (CD36 blood group))
- CDC20 (cell division cycle 20)
- CDC25A (cell division cycle 25A)
- CDC25B (cell division cycle 25B)
- CDC6 (cell division cycle 6)
- CDC7 (cell division cycle 7)
- CDCA3 (cell division cycle associated 3)
- CDCA8 (cell division cycle associated 8)
- CDK1 (cyclin dependent kinase 1)
- CDKN2C (cyclin dependent kinase inhibitor 2C)
- CDKN3 (cyclin dependent kinase inhibitor 3)
- CDT1 (chromatin licensing and DNA replication factor 1)
- CENPA (centromere protein A)
- CENPF (centromere protein F)
- CENPU (centromere protein U)
- CEP55 (centrosomal protein 55)
- CLU (clusterin)
- CNN3 (calponin 3)
- CPA3 (carboxypeptidase A3)
- DBF4 (DBF4-CDC7 kinase regulatory subunit)
- DDB2 (damage specific DNA binding protein 2)
- DLGAP5 (DLG associated protein 5)
- DNAJC9 (DnaJ heat shock protein family (Hsp40) member C9)
- DSCC1 (DNA replication and sister chromatid cohesion 1)
- DTL (denticleless E3 ubiquitin protein ligase adapter)
- EFEMP1 (EGF-like fibulin extracellular matrix protein 1)
- ENPP2 (ectonucleotide pyrophosphatase/phosphodiesterase 2)
- ESPL1 (extra spindle pole bodies like 1, separase)
- EZH2 (enhancer of zeste 2 polycomb repressive complex 2 subunit)
- FANCG (FA complementation group G)
- FANCI (FA complementation group I)
- FEN1 (flap structure-specific endonuclease 1)
- FOXM1 (forkhead box M1)
- GATM (glycine amidinotransferase)
- GINS1 (GINS complex subunit 1)
- GINS2 (GINS complex subunit 2)
- GTSE1 (G2 and S-phase expressed 1)
- H2AX (H2A.X variant histone)
- H2AZ2 (H2A.Z variant histone 2)
- HJURP (Holliday junction recognition protein)
- HMGB1 (high mobility group box 1)
- HMGB2 (high mobility group box 2)
- HMMR (hyaluronan mediated motility receptor)
- IGFBP5 (insulin like growth factor binding protein 5)
- KIF11 (kinesin family member 11)
- KIF15 (kinesin family member 15)
- KIF18B (kinesin family member 18B)
- KIF20A (kinesin family member 20A)
- KIF4A (kinesin family member 4A)
- LBR (lamin B receptor)
- LMNB1 (lamin B1)
- MAD2L1 (mitotic arrest deficient 2 like 1)
- MCM10 (minichromosome maintenance 10 replication initiation factor)
- MCM2 (minichromosome maintenance complex component 2)
- MCM3 (minichromosome maintenance complex component 3)
- MCM4 (minichromosome maintenance complex component 4)
- MCM5 (minichromosome maintenance complex component 5)
- MCM6 (minichromosome maintenance complex component 6)
- MCM7 (minichromosome maintenance complex component 7)
- MELK (maternal embryonic leucine zipper kinase)
- MKI67 (marker of proliferation Ki-67)
- MYBL2 (MYB proto-oncogene like 2)
- MYLK (myosin light chain kinase)
- NCAPG (non-SMC condensin I complex subunit G)
- NCAPG2 (non-SMC condensin II complex subunit G2)
- NDC80 (NDC80 kinetochore complex component)
- NEIL3 (nei like DNA glycosylase 3)
- NEK2 (NIMA related kinase 2)
- NIBAN1 (niban apoptosis regulator 1)
- NUSAP1 (nucleolar and spindle associated protein 1)
- OIP5 (Opa interacting protein 5)
- OLFM1 (olfactomedin 1)
- PARP2 (poly(ADP-ribose) polymerase 2)
- PBK (PDZ binding kinase)
- PCLAF (PCNA clamp associated factor)
- PCNA (proliferating cell nuclear antigen)
- PEA15 (proliferation and apoptosis adaptor protein 15)
- PHGDH (phosphoglycerate dehydrogenase)
- PLK1 (polo like kinase 1)
- POLE2 (DNA polymerase epsilon 2, accessory subunit)
- PRC1 (protein regulator of cytokinesis 1)
- PRIM1 (DNA primase subunit 1)
- PRKAR2B (protein kinase cAMP-dependent type II regulatory subunit beta)
- PSIP1 (PC4 and SRSF1 interacting protein 1)
- PTTG1 (PTTG1 regulator of sister chromatid separation, securin)
- RACGAP1 (Rac GTPase activating protein 1)
- RAD51AP1 (RAD51 associated protein 1)
- RFC2 (replication factor C subunit 2)
- RFC3 (replication factor C subunit 3)
- RNASEH2A (ribonuclease H2 subunit A)
- RRM1 (ribonucleotide reductase catalytic subunit M1)
- RRM2 (ribonucleotide reductase regulatory subunit M2)
- SERPINE2 (serpin family E member 2)
- SLC2A4RG (SLC2A4 regulator)
- SMC4 (structural maintenance of chromosomes 4)
- SPC25 (SPC25 component of NDC80 kinetochore complex)
- STMN1 (stathmin 1)
- TACC3 (transforming acidic coiled-coil containing protein 3)
- TFPI2 (tissue factor pathway inhibitor 2)
- THAP11 (THAP domain containing 11)
- TK1 (thymidine kinase 1)
- TMPO (thymopoietin)
- TNC (tenascin C)
- TNFRSF11B (TNF receptor superfamily member 11b)
- TOP2A (DNA topoisomerase II alpha)
- TPX2 (TPX2 microtubule nucleation factor)
- TRMT5 (tRNA methyltransferase 5)
- TTK (TTK protein kinase)
- TUBB (tubulin beta class I)
- TUBB3 (tubulin beta 3 class III)
- TUBB4B (tubulin beta 4B class IVb)
- TYMS (thymidylate synthetase)
- UBE2C (ubiquitin conjugating enzyme E2 C)
- UBE2S (ubiquitin conjugating enzyme E2 S)
- UBR7 (ubiquitin protein ligase E3 component n-recognin 7)
- YKT6 (YKT6 vesicular SNARE protein)
- YWHAE (tyrosine 3-monooxygenase/tryptophan 5-monooxygenase activation protein epsilon)
- ZWINT (ZW10 interacting kinetochore protein)
